LINC00886-ASO_G0240875_10-DEGs
Homo sapiens, Enrichr library FANTOM6 lncRNA KD DEGs

Set type: genes differentially expressed after knockdown, knockout, mutation or overexpression of the named gene
Resource: https://fantom.gsc.riken.jp/6/

Up-regulated or higher (14):
PTCHD4 LTA4H CLDN1 HNRNPD-DT WFDC21P STARD10 PRCP NTN4 PAPPA MCAM CUL4B STMN2 RPL12 MAMDC2

Down-regulated or lower (6):
MSH5, MSH5-SAPCD1, ZNF629, TNIP2, B3GALT9, MDFIC
